Gene set: AH-23848-6885
Species: Homo sapiens
Database: Harmonizome dataset CMAP Signatures of Differentially Expressed Genes for Small Molecules
Set type: small molecule perturbation
Association: gene-small molecule associations by differential expression of gene following small molecule perturbation
Measurement: gene expression by microarray

Increased expression (100):
ABHD18 ACACA ACVR1B AHI1 AK2 AP1S1 APH1A ASH1L ATM ATP6V1A BAX BMAL1 C1R CASP6 CDC42 CDV3 CEACAM6 CFLAR CHD4 CNN2 CPM CPT2 CRK CSTF2T DBR1
DBT DENND4C EIF2S3 ELP6 EML2 EMP1 ENTPD4 ERAP2 EYA4 FAAP24 FCF1 FKBP14 GINS4 GLTP GNL3L GOSR2 GTPBP4 GUSBP3 H1-3 HIRA HMOX1 HNRNPM IFT38 KCNMB4 KIFC1
LDLR LRP3 LRRC37A3 LRRC40 LRRFIP1 MAGOH MED6 MICOS10P1 MNMIP1 NPFFR1 NUBPL OSBPL10 PCNX1 PDAP1 PHACTR4 PIP5K1A PLEKHB2 PLIN3 POGZ POMT2 PPP3R1 PRKAR2A RAB3B RAB3IL1 RDH11
RIOK3 RNGTT RPL23AP32 RREB1 SLC3A1 SMG1 SPATS2L SRRT SS18 STX16 SUPT20H TCF4 TIMM50 TOR4A TRIM16 TTF1 TTLL5 TUBD1 URB1 WSB1 ZKSCAN1 ZNF430 ZNF652 ZNF747 ZNF91

Decreased expression (98):
- ACADS (acyl-CoA dehydrogenase short chain)
- ALS2CL (ALS2 C-terminal like)
- ARHGAP22 (Rho GTPase activating protein 22)
- ARHGEF28 (Rho guanine nucleotide exchange factor 28)
- ASPHD1 (aspartate beta-hydroxylase domain containing 1)
- ATP7B (ATPase copper transporting beta)
- ATXN7L1 (ataxin 7 like 1)
- B4GALNT1 (beta-1,4-N-acetyl-galactosaminyltransferase 1)
- BET1L (Bet1 golgi vesicular membrane trafficking protein like)
- BIRC7 (baculoviral IAP repeat containing 7)
- BRME1 (break repair meiotic recombinase recruitment factor 1)
- BTBD8 (BTB domain containing 8)
- C1orf105 (chromosome 1 open reading frame 105)
- C1orf159 (chromosome 1 open reading frame 159)
- CA9 (carbonic anhydrase 9)
- CCL8 (C-C motif chemokine ligand 8)
- CEBPA (CCAAT enhancer binding protein alpha)
- CEMIP (cell migration inducing hyaluronidase 1)
- CENPO (centromere protein O)
- CES3 (carboxylesterase 3)
- CHST8 (carbohydrate sulfotransferase 8)
- CIDEC (cell death inducing DFFA like effector c)
- CNKSR1 (connector enhancer of kinase suppressor of Ras 1)
- CXCL3 (C-X-C motif chemokine ligand 3)
- DCLRE1A (DNA cross-link repair 1A)
- DYNC2I1 (dynein 2 intermediate chain 1)
- EGR2 (early growth response 2)
- EHF (ETS homologous factor)
- ELAC1 (elaC ribonuclease Z 1)
- EPHA4 (EPH receptor A4)
- EXOC6B (exocyst complex component 6B)
- FAM131B (family with sequence similarity 131 member B)
- FBXL15 (F-box and leucine rich repeat protein 15)
- FBXO2 (F-box protein 2)
- FCGR2A (Fc gamma receptor IIa)
- FGD1 (FYVE, RhoGEF and PH domain containing 1)
- FNDC4 (fibronectin type III domain containing 4)
- FOXF1 (forkhead box F1)
- GSTT2 (glutathione S-transferase theta 2 (gene/pseudogene))
- GTF3C5 (general transcription factor IIIC subunit 5)
- H2AC25 (H2A clustered histone 25)
- HOXC10 (homeobox C10)
- HROB (homologous recombination factor with OB-fold)
- HSPA1L (heat shock protein family A (Hsp70) member 1 like)
- IKZF5 (IKAROS family zinc finger 5)
- IPO8 (importin 8)
- KCNJ12 (potassium inwardly rectifying channel subfamily J member 12)
- KCNS1 (potassium voltage-gated channel modifier subfamily S member 1)
- KCTD20 (potassium channel tetramerization domain containing 20)
- KLF13 (KLF transcription factor 13)
- LIPG (lipase G, endothelial type)
- LMBR1L (limb development membrane protein 1 like)
- LYPD1 (LY6/PLAUR domain containing 1)
- MAP3K2 (mitogen-activated protein kinase kinase kinase 2)
- MAP3K7CL (MAP3K7 C-terminal like)
- MTMR12 (myotubularin related protein 12)
- N4BP2L2-IT2 (N4BPL2 intronic transcript 2)
- NFKBIL1 (NFKB inhibitor like 1)
- NID2 (nidogen 2)
- NME5 (NME/NM23 family member 5)
- NRSN2 (neurensin 2)
- NXPH3 (neurexophilin 3)
- OLFML2A (olfactomedin like 2A)
- OVGP1 (oviductal glycoprotein 1)
- PAX9 (paired box 9)
- PC (pyruvate carboxylase)
- PER3 (period circadian regulator 3)
- PLD2 (phospholipase D2)
- PLXNA3 (plexin A3)
- PMCH (pro-melanin concentrating hormone)
- PPP4R3B (protein phosphatase 4 regulatory subunit 3B)
- PSKH1 (protein serine kinase H1)
- RTL10 (retrotransposon Gag like 10)
- SAMSN1 (SAM domain, SH3 domain and nuclear localization signals 1)
- SEMA7A (semaphorin 7A (JohnMiltonHagen blood group))
- SH3TC1 (SH3 domain and tetratricopeptide repeats 1)
- SLC12A9 (solute carrier family 12 member 9)
- SLC25A10 (solute carrier family 25 member 10)
- SLC25A40 (solute carrier family 25 member 40)
- SLC30A4 (solute carrier family 30 member 4)
- SLC35H1 (solute carrier family 35 member H1)
- SPIDR (scaffold protein involved in DNA repair)
- ST6GALNAC4 (ST6 N-acetylgalactosaminide alpha-2,6-sialyltransferase 4)
- ST7L (suppression of tumorigenicity 7 like)
- THNSL1 (threonine synthase like 1)
- TMEM74B (transmembrane protein 74B)
- TMEM8B (transmembrane protein 8B)
- TNFRSF17 (TNF receptor superfamily member 17)
- TRAIP (TRAF interacting protein)
- TRAPPC14 (trafficking protein particle complex subunit 14)
- TRPV4 (transient receptor potential cation channel subfamily V member 4)
- TUBA3C (tubulin alpha 3c)
- VCPIP1 (valosin containing protein interacting protein 1)
- VGF (VGF nerve growth factor inducible)
- WRAP73 (WD repeat containing, antisense to TP73)
- ZFYVE16 (zinc finger FYVE-type containing 16)
- ZNF552 (zinc finger protein 552)
- ZNF813 (zinc finger protein 813)
